Set: LJP006 MCF7 3H-withaferin-a-3.33
Species: Homo sapiens
Database: Enrichr library LINCS L1000 Chem Pert
Set type: genes differentially expressed after treatment with a drug or compound
Resource: https://clue.io/

Up-regulated or higher (42):
H2BC8, AKAP8L, FOSB, ACSL1, ALDH1A3, LPL, CILP, SORBS1, HMOX1, SFN, CLEC2B, DDIT4, AK4, ZFP36, ADM, IER2, EGR3, DNAJB1, GABBR1, NR4A1, HSPA1A, TGFA, ZFP36L1, DUSP2, COL9A3,
CDKN1C, CCN1, ATF3, PHLDA2, HSPA6, FOSL1, JUNB, EGR2, PPP1R15A, EGR1, JUN, DUSP5, DDIT3, ADRB2, ETV1, DUSP1, BTG2

Down-regulated or lower (38):
- ABL1 (ABL proto-oncogene 1, non-receptor tyrosine kinase)
- ACKR3 (atypical chemokine receptor 3)
- BAMBI (BMP and activin membrane bound inhibitor)
- C2CD2 (C2 calcium dependent domain containing 2)
- CAPN3 (calpain 3)
- CEACAM6 (CEA cell adhesion molecule 6)
- CES1 (carboxylesterase 1)
- CXCL12 (C-X-C motif chemokine ligand 12)
- CXCL8 (C-X-C motif chemokine ligand 8)
- DSP (desmoplakin)
- ENTPD1 (ectonucleoside triphosphate diphosphohydrolase 1)
- FCGBP (Fc gamma binding protein)
- FNBP1 (formin binding protein 1)
- GATA3 (GATA binding protein 3)
- HAT1 (histone acetyltransferase 1)
- IFI44 (interferon induced protein 44)
- IFIT1 (interferon induced protein with tetratricopeptide repeats 1)
- ISG15 (ISG15 ubiquitin like modifier)
- ITGAV (integrin subunit alpha V)
- LGALS1 (galectin 1)
- MAP7 (microtubule associated protein 7)
- MEF2C (myocyte enhancer factor 2C)
- MXRA7 (matrix remodeling associated 7)
- MYLK (myosin light chain kinase)
- NFKBIA (NFKB inhibitor alpha)
- NRIP1 (nuclear receptor interacting protein 1)
- PCP4 (Purkinje cell protein 4)
- PRKD3 (protein kinase D3)
- RASGRP1 (RAS guanyl releasing protein 1)
- RPL31 (ribosomal protein L31)
- S100A7 (S100 calcium binding protein A7)
- S100A9 (S100 calcium binding protein A9)
- SERPINE2 (serpin family E member 2)
- SORL1 (sortilin related receptor 1)
- SOX4 (SRY-box transcription factor 4)
- TACSTD2 (tumor associated calcium signal transducer 2)
- TCIM (transcriptional and immune response regulator)
- VIM (vimentin)
